# Lopinavir_NCI-H23

Organism: Homo sapiens
Source: Harmonizome dataset Tahoe Therapeutics Tahoe 100M Perturbation Atlas
Set type: drug perturbation
Association: gene-drug perturbation associations by differential expression of gene following drug perturbation
Measurement: gene expression by RNA-seq

Lopinavir perturbation in NCI-H23 cell line (Tahoe Therapeutics)

Increased expression (100):
- AKAP12 (A-kinase anchoring protein 12)
- ERRFI1 (ERBB receptor feedback inhibitor 1)
- TXNRD1 (thioredoxin reductase 1)
- GRAMD1B (GRAM domain containing 1B)
- TPI1 (triosephosphate isomerase 1)
- TRIO (trio Rho guanine nucleotide exchange factor)
- KRT18 (keratin 18)
- TM4SF1 (transmembrane 4 L six family member 1)
- SLC2A3 (solute carrier family 2 member 3)
- MYH9 (myosin heavy chain 9)
- ITGA2 (integrin subunit alpha 2)
- MMP12 (matrix metallopeptidase 12)
- SMURF2 (SMAD specific E3 ubiquitin protein ligase 2)
- RPL3 (ribosomal protein L3)
- CRIM1 (cysteine rich transmembrane BMP regulator 1)
- PGK1 (phosphoglycerate kinase 1)
- MARCHF4 (membrane associated ring-CH-type finger 4)
- LATS2 (large tumor suppressor kinase 2)
- ACTN1 (actinin alpha 1)
- PHLDB2 (pleckstrin homology like domain family B member 2)
- CSDE1 (cold shock domain containing E1)
- PTPRF (protein tyrosine phosphatase receptor type F)
- CTTN (cortactin)
- DDAH1 (dimethylarginine dimethylaminohydrolase 1)
- MYL12B (myosin light chain 12B)
- ATP13A3 (ATPase 13A3)
- CDCP1 (CUB domain containing protein 1)
- RUSC2 (RUN and SH3 domain containing 2)
- FKBP4 (FKBP prolyl isomerase 4)
- ANKRD36 (ankyrin repeat domain 36)
- LRRFIP1 (LRR binding FLII interacting protein 1)
- KLF7 (KLF transcription factor 7)
- YES1 (YES proto-oncogene 1, Src family tyrosine kinase)
- NAMPT (nicotinamide phosphoribosyltransferase)
- SRGAP1 (SLIT-ROBO Rho GTPase activating protein 1)
- XPO1 (exportin 1)
- DGKD (diacylglycerol kinase delta)
- KPNA4 (karyopherin subunit alpha 4)
- SMAD3 (SMAD family member 3)
- BIRC2 (baculoviral IAP repeat containing 2)
- EEF1A1 (eukaryotic translation elongation factor 1 alpha 1)
- ATP11A (ATPase phospholipid transporting 11A)
- IGF2BP3 (insulin like growth factor 2 mRNA binding protein 3)
- KRT8 (keratin 8)
- BNIP3L (BCL2 interacting protein 3 like)
- PLEC (plectin)
- KLF6 (KLF transcription factor 6)
- CTTNBP2NL (CTTNBP2 N-terminal like)
- EIF4B (eukaryotic translation initiation factor 4B)
- DOCK5 (dedicator of cytokinesis 5)
- SNX9 (sorting nexin 9)
- RTN4 (reticulon 4)
- CALD1 (caldesmon 1)
- BMAL2 (basic helix-loop-helix ARNT like 2)
- TPT1 (tumor protein, translationally-controlled 1)
- UAP1 (UDP-N-acetylglucosamine pyrophosphorylase 1)
- CCND2 (cyclin D2)
- ASAP2 (ArfGAP with SH3 domain, ankyrin repeat and PH domain 2)
- YWHAZ (tyrosine 3-monooxygenase/tryptophan 5-monooxygenase activation protein zeta)
- KCNQ5 (potassium voltage-gated channel subfamily Q member 5)
- CSNK1A1 (casein kinase 1 alpha 1)
- TNFAIP3 (TNF alpha induced protein 3)
- RAI1 (retinoic acid induced 1)
- STAT3 (signal transducer and activator of transcription 3)
- CAPRIN2 (caprin family member 2)
- ANXA5 (annexin A5)
- PPP3CA (protein phosphatase 3 catalytic subunit alpha)
- TOP2B (DNA topoisomerase II beta)
- CDK17 (cyclin dependent kinase 17)
- ENO1 (enolase 1)
- HSPA8 (heat shock protein family A (Hsp70) member 8)
- MACF1 (microtubule actin crosslinking factor 1)
- USP9X (ubiquitin specific peptidase 9 X-linked)
- RPL4 (ribosomal protein L4)
- DYNC1H1 (dynein cytoplasmic 1 heavy chain 1)
- BCAR3 (BCAR3 adaptor protein, NSP family member)
- SPTBN1 (spectrin beta, non-erythrocytic 1)
- MSN (moesin)
- TCIM (transcriptional and immune response regulator)
- SINHCAF (SIN3-HDAC complex associated factor)
- SNRNP200 (small nuclear ribonucleoprotein U5 subunit 200)
- ADAM9 (ADAM metallopeptidase domain 9)
- STC1 (stanniocalcin 1)
- LUZP1 (leucine zipper protein 1)
- EML4 (EMAP like 4)
- TMSB10 (thymosin beta 10)
- RPS18 (ribosomal protein S18)
- STMN1 (stathmin 1)
- XRCC6 (X-ray repair cross complementing 6)
- PALS1 (protein associated with LIN7 1, MAGUK p55 family member)
- RFX7 (regulatory factor X7)
- CALM2 (calmodulin 2)
- DDX5 (DEAD-box helicase 5)
- ITGB5 (integrin subunit beta 5)
- C1QBP (complement C1q binding protein)
- PTGES3 (prostaglandin E synthase 3)
- SEMA4B (semaphorin 4B)
- COL5A2 (collagen type V alpha 2 chain)
- MAP4K4 (mitogen-activated protein kinase kinase kinase kinase 4)
- CHIC2 (cysteine rich hydrophobic domain 2)

Decreased expression (100):
- GAPDH (glyceraldehyde-3-phosphate dehydrogenase)
- HSP90B1 (heat shock protein 90 beta family member 1)
- EGR1 (early growth response 1)
- HSPA5 (heat shock protein family A (Hsp70) member 5)
- ZCCHC7 (zinc finger CCHC-type containing 7)
- TAS2R14 (taste 2 receptor member 14)
- ITPR2 (inositol 1,4,5-trisphosphate receptor type 2)
- AEBP2 (AE binding protein 2)
- HSP90AA1 (heat shock protein 90 alpha family class A member 1)
- RBM39 (RNA binding motif protein 39)
- MORF4L2 (mortality factor 4 like 2)
- POLR2A (RNA polymerase II subunit A)
- INTS6 (integrator complex subunit 6)
- PDE4D (phosphodiesterase 4D)
- RSF1 (remodeling and spacing factor 1)
- MCL1 (MCL1 apoptosis regulator, BCL2 family member)
- AKAP9 (A-kinase anchoring protein 9)
- CANX (calnexin)
- PRH1 (proline rich protein HaeIII subfamily 1)
- COPA (coat protein complex I subunit alpha)
- CAMKMT (calmodulin-lysine N-methyltransferase)
- BRD2 (bromodomain containing 2)
- P4HB (prolyl 4-hydroxylase subunit beta)
- RSRC2 (arginine and serine rich coiled-coil 2)
- TRA2A (transformer 2 alpha homolog)
- FBXO11 (F-box protein 11)
- CALR (calreticulin)
- SMC4 (structural maintenance of chromosomes 4)
- MBD5 (methyl-CpG binding domain protein 5)
- ATXN1 (ataxin 1)
- NIPBL (NIPBL cohesin loading factor)
- DNAJA1 (DnaJ heat shock protein family (Hsp40) member A1)
- GOLGB1 (golgin B1)
- GFPT1 (glutamine--fructose-6-phosphate transaminase 1)
- ZNF207 (zinc finger protein 207)
- WNT2B (Wnt family member 2B)
- ZSWIM6 (zinc finger SWIM-type containing 6)
- ATF6 (activating transcription factor 6)
- ERC1 (ELKS/RAB6-interacting/CAST family member 1)
- EIF4G3 (eukaryotic translation initiation factor 4 gamma 3)
- ASH1L (ASH1 like histone lysine methyltransferase)
- LRRC23 (leucine rich repeat containing 23)
- HNRNPC (heterogeneous nuclear ribonucleoprotein C)
- SMYD3 (SET and MYND domain containing 3)
- AGO3 (argonaute RISC catalytic component 3)
- CCNL1 (cyclin L1)
- ZBTB20 (zinc finger and BTB domain containing 20)
- USP34 (ubiquitin specific peptidase 34)
- ATRX (ATRX chromatin remodeler)
- WNK1 (WNK lysine deficient protein kinase 1)
- NABP1 (nucleic acid binding protein 1)
- LMAN1 (lectin, mannose binding 1)
- KCNMA1 (potassium calcium-activated channel subfamily M alpha 1)
- SHANK2 (SH3 and multiple ankyrin repeat domains 2)
- ARIH1 (ariadne RBR E3 ubiquitin protein ligase 1)
- DDIT3 (DNA damage inducible transcript 3)
- WSB1 (WD repeat and SOCS box containing 1)
- SRP54 (signal recognition particle 54)
- RAB7A (RAB7A, member RAS oncogene family)
- C6orf62 (chromosome 6 open reading frame 62)
- PCBP2 (poly(rC) binding protein 2)
- N4BP2L2 (NEDD4 binding protein 2 like 2)
- VPS13B (vacuolar protein sorting 13 homolog B)
- EIF1 (eukaryotic translation initiation factor 1)
- NFAT5 (nuclear factor of activated T cells 5)
- TAOK1 (TAO kinase 1)
- BMPR2 (bone morphogenetic protein receptor type 2)
- ANKS1B (ankyrin repeat and sterile alpha motif domain containing 1B)
- RAB1A (RAB1A, member RAS oncogene family)
- MDGA2 (MAM domain containing glycosylphosphatidylinositol anchor 2)
- NEK10 (NIMA related kinase 10)
- IGF1R (insulin like growth factor 1 receptor)
- RICTOR (RPTOR independent companion of MTOR complex 2)
- ATP1B3 (ATPase Na+/K+ transporting subunit beta 3)
- PRELID2 (PRELI domain containing 2)
- GOLGA4 (golgin A4)
- KDM4B (lysine demethylase 4B)
- RPL5 (ribosomal protein L5)
- BIRC6 (baculoviral IAP repeat containing 6)
- TRIP12 (thyroid hormone receptor interactor 12)
- YBX1 (Y-box binding protein 1)
- SCFD1 (sec1 family domain containing 1)
- FNDC3B (fibronectin type III domain containing 3B)
- DCAF10 (DDB1 and CUL4 associated factor 10)
- FUS (FUS DNA/RNA binding protein)
- PPP6R3 (protein phosphatase 6 regulatory subunit 3)
- RIMS2 (regulating synaptic membrane exocytosis 2)
- EIF2AK2 (eukaryotic translation initiation factor 2 alpha kinase 2)
- WWOX (WW domain containing oxidoreductase)
- CNOT1 (CCR4-NOT transcription complex subunit 1)
- GPATCH2L (G-patch domain containing 2 like)
- CDKAL1 (CDKAL1 threonylcarbamoyladenosine tRNA methylthiotransferase)
- ARF4 (ARF GTPase 4)
- JMJD1C (jumonji domain containing 1C)
- RPLP1 (ribosomal protein lateral stalk subunit P1)
- CREBBP (CREB binding lysine acetyltransferase)
- PRKCE (protein kinase C epsilon)
- TMBIM6 (transmembrane BAX inhibitor motif containing 6)
- BBX (BBX high mobility group box domain containing)
- ZMYM4 (zinc finger MYM-type containing 4)
